# CRCGN010_HEPG2_24H:J09

Organism: Homo sapiens
Source: Harmonizome dataset Carcinogenome Chemical Perturbation Carcinogenicity Signatures
Set type: small molecule perturbation
Association: gene-small molecule perturbation associations by differential expression of gene following small molecule perturbation
Measurement: gene expression by L1000 assay

4-(1-methyl-2-oxohydrazino)-1-(3-pyridinyl)-1-butanone 5.03 um perturbation at 24 h in HEPG2 (Carcinogenome)

Increased expression (32):
ABCC5 GPER1 CHMP6 CYCS DYRK3 MAMLD1 TEX10 HLA-DRA AGL ZNF589 DYNLT3 ABHD6 EVL PRR15L MCUR1 TREM1 DNAJC15 DHDDS FZD7 SCD5 TSPAN6 MMAB NUDT9 BIRC2 ENPP4
CCL4 EDN1 MEGF8 RPA3 SEMA6D DGKI TMEM120B

Decreased expression (34):
ZDHHC6 OXA1L VAT1 SLC35F2 CASP7 ST6GALNAC2 IARS2 DNM1L TUBB6 CCDC86 CCNB2 MRPS2 GOLT1B DNAJA3 RRP12 FBXL12 YME1L1 HMGCS1 IDH1 RFC2 MYL9 EIF5 ZMIZ1 ABRAXAS2 ALKBH1
NDC1 NR2F6 TLE1 KCNN2 NUP62CL RNF167 NUP133 PPP2R2D HSD3B2
